Gene set: CPC012 PC3 24H-BRD-K01614657-10.0
Species: Homo sapiens
Database: Enrichr library LINCS L1000 Chem Pert
Set type: genes differentially expressed after treatment with a drug or compound
Resource: https://clue.io/

Up-regulated or higher (60):
ABCF3 ABI2 ABI3BP ACSF2 ADCY2 ADD3 ADH5 ALOX5AP ANP32A APOE ASAP2 ASRGL1 C2CD5 CASP10 CBLL1 CCL25 CD4 CDC14A CDHR1 CDKN2D CEP68 CHRNG CLEC11A CMAS COL8A2
CRBN DAPK1 DCAF10 DCAF11 DNAJC6 DNMT3L DTL ENSA EPOR ERLIN1 FBXO9 GRID2 GTSE1 HSD17B11 IL27RA INF2 KDM4B KDR KIF5C LINC03124 MAIP1 MIA2 MIIP NOSIP NR3C1
NRG1 PKP3 PTGDR PTK2B PTPRC RBM15B RRP8 SLC27A3 SMC1A SNCA

Down-regulated or lower (27):
GPLD1, DAXX, FGA, ANO10, IL16, DEGS1, FOXG1, CADM4, DNAJC1, FXYD3, STAT5B, LSR, FKBP1A, OXCT1, DPF2, PPWD1, ARL1, LYRM1, HLA-DMA, FN1, GYG2, IFNA2, WASF3, ZC2HC1C, GFI1B,
CNOT4, IL1R1
